# CPC005 A549 24H-fgin-1-27-10.0

Organism: Homo sapiens
Source: Enrichr library LINCS L1000 Chem Pert
Set type: genes differentially expressed after treatment with a drug or compound
Resource: https://clue.io/

Up-regulated or higher (85):
- ABCA1 (ATP binding cassette subfamily A member 1)
- AKR7A3 (aldo-keto reductase family 7 member A3)
- ALMS1 (ALMS1 centrosome and basal body associated protein)
- AMDHD2 (amidohydrolase domain containing 2)
- ANGEL2 (angel homolog 2)
- AQP1 (aquaporin 1 (Colton blood group))
- ARHGAP12 (Rho GTPase activating protein 12)
- ARPC2 (actin related protein 2/3 complex subunit 2)
- ASGR2 (asialoglycoprotein receptor 2)
- ASMT (acetylserotonin O-methyltransferase)
- ATP5PO (ATP synthase peripheral stalk subunit OSCP)
- ATP6V0C (ATPase H+ transporting V0 subunit c)
- ATXN7L1 (ataxin 7 like 1)
- B4GALT1 (beta-1,4-galactosyltransferase 1)
- BTF3P11 (basic transcription factor 3 pseudogene 11)
- C2CD5 (C2 calcium dependent domain containing 5)
- CASP1 (caspase 1)
- CBLL1 (Cbl proto-oncogene like 1)
- CD53 (CD53 molecule)
- CD55 (CD55 molecule (Cromer blood group))
- CDC42EP4 (CDC42 effector protein 4)
- CEP76 (centrosomal protein 76)
- CNDP2 (carnosine dipeptidase 2)
- CREBBP (CREB binding lysine acetyltransferase)
- CREM (cAMP responsive element modulator)
- CRYGB (crystallin gamma B)
- CUL9 (cullin 9)
- CYP2E1 (cytochrome P450 family 2 subfamily E member 1)
- DCAF10 (DDB1 and CUL4 associated factor 10)
- DCAF11 (DDB1 and CUL4 associated factor 11)
- DHX29 (DExH-box helicase 29)
- DICER1 (dicer 1, ribonuclease III)
- DRD2 (dopamine receptor D2)
- DYNC2LI1 (dynein cytoplasmic 2 light intermediate chain 1)
- EEF1E1 (eukaryotic translation elongation factor 1 epsilon 1)
- EHD3 (EH domain containing 3)
- EPHA3 (EPH receptor A3)
- EPS8 (EGFR pathway substrate 8, signaling adaptor)
- FOXG1 (forkhead box G1)
- FZD9 (frizzled class receptor 9)
- GAL (galanin and GMAP prepropeptide)
- GCAT (glycine C-acetyltransferase)
- GCLC (glutamate-cysteine ligase catalytic subunit)
- GPD2 (glycerol-3-phosphate dehydrogenase 2)
- GRID2 (glutamate ionotropic receptor delta type subunit 2)
- HDC (histidine decarboxylase)
- HEMK1 (HemK methyltransferase 1, mitochondrial release factors N(5)-glutamine)
- HSPH1 (heat shock protein family H (Hsp110) member 1)
- INO80B (INO80 complex subunit B)
- ITGA10 (integrin subunit alpha 10)
- ITGB3 (integrin subunit beta 3)
- KCNJ12 (potassium inwardly rectifying channel subfamily J member 12)
- KIAA0509
- LILRA5 (leukocyte immunoglobulin like receptor A5)
- NPBWR2 (neuropeptides B and W receptor 2)
- NR2F6 (nuclear receptor subfamily 2 group F member 6)
- OSBPL7 (oxysterol binding protein like 7)
- PMP22 (peripheral myelin protein 22)
- PMPCA (peptidase, mitochondrial processing subunit alpha)
- PNLIPRP2 (pancreatic lipase related protein 2 (gene/pseudogene))
- PPFIBP2 (PPFIB scaffold protein 2)
- PPIA (peptidylprolyl isomerase A)
- PPP6R1 (protein phosphatase 6 regulatory subunit 1)
- PROS1 (protein S)
- PSMB5 (proteasome 20S subunit beta 5)
- RARB (retinoic acid receptor beta)
- SNCA (synuclein alpha)
- ST3GAL6 (ST3 beta-galactoside alpha-2,3-sialyltransferase 6)
- STK38 (serine/threonine kinase 38)
- TANC2 (tetratricopeptide repeat, ankyrin repeat and coiled-coil containing 2)
- TARBP1 (tRNA guanosine 2 -O-methyltransferase TARBP1)
- TCP11L1 (t-complex 11 like 1)
- TDRD3 (tudor domain containing 3)
- XPNPEP2 (X-prolyl aminopeptidase 2)
- ZNF783 (zinc finger protein 783)
- ZNF79 (zinc finger protein 79)
- ZNF821 (zinc finger protein 821)
- ZNF839 (zinc finger protein 839)
- ZNHIT2 (zinc finger HIT-type containing 2)
- ZNHIT6 (zinc finger HIT-type containing 6)
- ZPBP (zona pellucida binding protein)
- ZSCAN12 (zinc finger and SCAN domain containing 12)
- ZSCAN16 (zinc finger and SCAN domain containing 16)
- ZYX (zyxin)
- ZZEF1 (zinc finger ZZ-type and EF-hand domain containing 1)

Down-regulated or lower (38):
AAMP, ABCB6, ADCK2, ALOX5, APOA1, ATOX1, BBS4, BPESC1, C6orf62, CCDC92, CCR9, CFLAR, CORO1A, DDR1, DECR2, DPY19L2P2, DPYD, EGFR, FAM168A, GJB3, HROB, ITGB4, KCNK10, KNOP1, MAST2,
NALF2, OPLAH, PLEKHH3, PLEKHJ1, PRAF2, RAB3GAP2, RPN1, SLC17A7, SLC25A16, SNHG32, TIMELESS, WASF3, ZSCAN2
